Organism: Homo sapiens
Source: Enrichr library Drug Perturbations from GEO
Set type: genes differentially expressed after treatment with a drug or compound
Resource: http://www.ncbi.nlm.nih.gov/geo/

Up-regulated or higher (315):
AP1M2, MORN3, TMEM108, HMGA1P7, ANXA2P3, TMEM161B, IL17B, NODAL, ERN2, ALG12, HOXD12, IPCEF1, ART1, HEXD, SLC19A2, SLED1, FPR3, UBXN10, H3C4, MLXIP, NAPA, MEGF8, IFNL2, ZNF385A, WASH7P,
ZNF782, VSTM5, ZNF157, ITIH3, RIMS2, LOC100127940, GJC2, LOC100130705, ZNF366, UMPS, L1TD1, PTPRG, NEU4, TRPC4, FKBP1B, KCNA6, KLF15, PHYHIP, SERTM1, SRR, H2BC6, TRABD2B, TRIM49C, ASH1L, PTCH1,
GCM1, OR2T4, ARHGAP36, CDHR2, OR2W5, RBM44, KRTAP5-7, SHH, CIT, ZNF335, ITPRID1, HSPA4L, GPR150, PRIM2, KCNRG, OR8G2P, KCNMB4, ADAMTS7, ADRA1B, KCTD8, C2, SYT13, KRT32, WNT2B, C4A,
LINC01107, LRG1, LMTK2, KCNK17, PCDHB19P, CPA2, GEMIN8, PPP1R14D, LOC101928327, OVCA2, CIMIP5, USP28, HOXC5, NAT2, AMIGO3, OR10S1, DAND5, OR6C75, IP6K3, GPR6, TSGA10IP, ZFHX3, ANKH, USP27X, NRN1,
BBS12, LRRC10B, CUL5, CFAP20DC, PTPN9, LHX1, THEMIS2, VIPR1, PES1, ADAM2, TEKT1, NAPSA, CFAP57, RAB3A, GAN, SNX15, FSIP2, SWSAP1, OR2H2, TSPY8, ITIH1, PWP2, NCF1C, THRA, GALNT2,
TMEM207, OR2Z1, ZNF570, GABRG3, LOC101930049, UBE2Q2P1, PXMP4, KCNJ8, OR4C16, POTEC, NEIL1, CDKL4, AMBRA1, SERHL2, VWA3A, DMRTA1, LMAN1L, ELF3, RCVRN, AMIGO2, RAB41, OTX1, ZBED10P, MAML2, TCF4,
CORO1A, GCH1, OR51T1, XPA, C9orf57, TMPRSS5, XIRP1, PEBP4, ADGRA3, NOX4, SEZ6, HOXA6, SLC6A11, H2BC8, FGFBP2, ORMDL2, VAX2, DYNLRB2, LRRC24, MZT2A, LINC01451, CALR3, SPATA19, CREB3, STRN,
PTX4, SNX22, GTPBP1, YKT6, RHOF, TTTY11, COL4A2, ZNF425, KPNA5, H2BC14, KRT3, CDH9, PARM1, TRPV4, DLX3, CPED1, ALDH1L2, PPP1R14A, LOC153577, PLK3, TCF23, LINC00226, REEP2, KCNG2, CPSF7,
E2F8, RHPN1, SOX14, ZNF454, CIITA, BLTP3A, SGMS1, TRMT44, H2BW1, PCYOX1L, OR7A17, CDHR4, CNKSR2, ITGB2, SOS2, NPY6RP, H4C5, C1orf162, ENO1-AS1, MEIS3, KIRREL3-AS2, CCL21, SH3BGR, PARD6A, CYP21A2,
CAMKV, FIGLA, OR2A20P, SPDYE2, CDRT15P2, PAGE2, TSNARE1, RGL3, DLG1, SPINT2, ZDHHC22, OR10D1P, FAM124B, CALB1, NT5M, KCNG1, BAGE, HCFC1-AS1, ACR, FAM163B, OR56B1, C14orf119, TTTY14, RFPL2, ATG9B,
SOX15, INSR, SNORD46, DEFB123, CLC, IFNG, DYNC1LI1, SYTL3, GJB5, AGAP7P, PCDHA11, CCDC88B, VSIG10L, EMSY, CLIC5, SIGIRR, DCHS1, EPHX4, HACE1, MPZL3, DDIT4L, AOX2P, TRPV3, BFSP1, MAPK13,
OR4A15, CXADR, CA6, STAC, SYT3, XDH, PDAP1, LOC100130815, STK33, TACR3, LOC100131034, ALAD, AP5B1, LOC102724552, TMEM176B, PLCD1, ZNF300P1, RAC2, SSMEM1, PLCB2, MKRN3, SH2D4A, CLRN3, QPCTL, SLC17A3,
OR2G2, RD3, MAP1LC3B2, HOXD8, C8orf34, ADAMTS6, FAM163A, PDIA3, ZBED3, CD6, TTTY4, CD200, CYP1A1, GBA1LP, ATP10A

Down-regulated or lower (285):
A4GNT, ABCA4, ABCC10, ABCC12, ABCG8, ADAMTS4, ADAT2, AK8, AKT2, ALDOB, AMT, ANGPTL6, AP2A2, APCS, ARHGAP18, ARHGEF5, ARL4C, ATP11AUN, ATP2A3, ATP8B5P, ATXN7L1, BBOX1, BCL9L, BCORL1, BDKRB1,
BMPER, BRICD5, C16orf96, C17orf75, C1QL2, C1QTNF3, C1QTNF5, C2CD2L, C4B, CACNA1C-IT2, CACNA1D, CALHM2, CALML6, CAMKK1, CASQ2, CASS4, CCDC146, CCDC71, CCNDBP1, CCR1, CD7, CDH3, CDKN2B-AS1, CDR1-AS, CEMIP,
CEP76, CFAP161, CKMT2, CLEC4G, CLPB, COL1A1, COL27A1, CREB3L1, CRISPLD2, CRTC1, CRYGS, DAGLA, DCAF1, DDAH2, DEF6, DEFB1, DISP1, DKFZp451B082, DLGAP4-AS1, DNTTIP2, DRC9, DTX1, EGFL7, EIF3J-DT, EPHB3,
ERICH6B, ERVFRD-1, ETAA1, ETV2, FAM117A, FAM24B, FIMP1, FLJ16779, FOSL2, FOXJ1, GALNT8, GAS5, GFI1, GFY, GLI2, GNRH1, GNRHR2, GP5, GPR107, GPR137C, GPR160, GPR176, GPR75, GRM2, H4C11,
HCG22, HERC3, HIC1, HOXC10, HRC, HRNR, HSPA1L, HTT-AS, ICA1L, IFNK, IGSF5, INHBE, IQSEC3, ITGB8, JAG1, KCND1, KCNK6, KDM5C, KLF1, KMT2A, KRT81, KRTAP12-4, KRTAP21-1, KRTAP21-3, KSR1,
L3MBTL4, LCN1, LDLRAD4-AS1, LENG8, LINC01165, LINC01311, LINC01352, LMOD2, LMX1A, LNP1, LOC100127955, LOC100130798, LOC100131315, LOC100505920, LOC101927410, LOC101928775, LOC390956, LRBA, LURAP1L, MAGEB10, MAMDC4, MAP3K9, MAP7D2, MAPK11, MEX3B,
MIA3, MILR1, MIPOL1, MKI67, MMP24OS, MPP3, MRAP2, MSS51, MT4, MXD1, MYO15A, NACC1, NAT1, NEB, NIPAL1, NOTCH3, ODAM, OLFM2, OR5B12, PACRGL, PARP14, PCDHB14, PDZK1, PHF21B, PI3,
PIANP, PIH1D2, PILRB, PLA2G2A, PLAAT2, PLEKHG7, PLEKHH2, PLPPR5, PNMA2, POLR1A, POPDC1-AS1, PPARGC1A, PPP1R36, PPP5C, PRAMEF22, PROM2, PSG9, PTH2R, PTPN14, PYGM, REG1CP, REN, RGL4, RIMBP3B, RNF111,
RNF175, RNU11, RNU6ATAC, RPP14, RPS10P7, RPSA2, RUSC1-AS1, SALL2, SAP30BP, SART1, SCGN, SELENOH, SELPLG, SERPINA3, SETBP1, SFXN5, SH3BP2, SH3RF1, SH3TC1, SIK2, SLC35G3, SMAD5-AS1, SNORD38B, SNORD43, SNORD83A,
SNX12, SPACDR, SPEG, SPMIP3, ST7-AS1, ST8SIA5, STAG3, STXBP4, STYXL2, SYNGR3, SYT16, TAF4B, TBC1D5, TCEAL5, TCN1, TDRD5, THRB, TMEM127, TMEM52B, TNFRSF9, TNIP2, TNMD, TRPM8, TUBA3E, UBE2B,
UBN2, UGT1A10, UNC13B, USH1G, USP17L2, USP35, USP54, UST, VANGL1, VXN, WASHC2A, WDR62, WDR86, WDTC1, WNT3, XIST, XYLT1, YPEL1, ZC3H13, ZFYVE27, ZNF230, ZNF414, ZNF441, ZNF507, ZNF530,
ZNF543, ZNF547, ZNF561, ZNF575, ZNF600, ZNF625, ZNF646, ZNF679, ZNF8, ZNF81

Gene list: diclofenac DB00586 human GSE39192 sample 3056
Study: GSE39192
